Nimesulide-162 mg/kg in Corn Oil-Rat-Liver-0.25d
Rattus norvegicus, Enrichr library DrugMatrix

Set type: genes differentially expressed in rat or human cells and tissues after a compound
Resource: https://ntp.niehs.nih.gov/drugmatrix/

Up-regulated or higher (252):
A2m, Abi1, Acaa2, Adora3, Agt, Ahcy, Ak2, Akap6, Akr1c14, Anapc2, Apcs, Apoa1, Apoa5, Araf, Arf4, Asic3, Aspg, Asxl1, Tat, Atp5mc1, Baat, Banf1, C17h6orf62-ps1, C1qa, C1qbp,
C1qc, C3, C4bpb, C9h2orf69, Canx, Capn15, Capn9, Ccdc86, Ccng1, Cdk11bl1, Cdo1, Cebpd, Chst10, Cib1, Cisd1, Cks1b, Cldnd1, Clec4f, Cox7b, Creb1, Cxcl1, Cxcl16, Cyb5a, Cyp2c22, Cyp2c6,
Cyp3a23-3a1, Dapk1, Ddx24, Dnaja2, Dnajb9, Uox, Dusp2, Eif2s1, Eif2s2, Eif3g, Eif4a1, Emc3, Enc1, Erap1, F5, Faap24, Fabp1, Fcna, Fetub, Fgb, Fh, Flna, Fmo3, Fmo5, Foxa3,
Fth1, G3bp2, Gadd45a, Galnt2, Gatad2b, Gda, Gdf15, Ghdc, Glod5, Glul, Gne, Gnpnat1, Gpha2, Gspt1, Gsta2, Gys2, Havcr1, Hdip1, Herpud1, Hmga2, Hmox1, Hp, Hsd17b2, Hspa5, Hspa8,
Hspb8, Hspe1, Ibsp, Il6r, Inhbe, Irf2bpl, Itih3, Itih4, Itpa, Ivns1abp, Jagn1, Katnbl1, Kcna2, Kcnt1, Klf9, Kmt2b, Lage3, Lcn2, Leng9, Lrpap1, Lsm5, Lurap1l, Mag, Manf, Marchf6,
Marchf9, Mat1a, Mfsd2a, Mgat3, Mmp2, Mpnd, Mrps5, Mtss1, Mtus1, Nedd4, Net1, Nherf1, Nifk, Nlgn2, Nptxr, Nqo1, Nsun2, Nudt4, Nxt1, Olig1, Pabir1, Pah, Papss1, Pck1, Pcmtd2,
Pdlim1, Pebp1, Pecr, Perp, Pgcka1, Phb2, Pigu, Pip5k1c, Pitpnb, Pld2, Plec, Plrg1, Pnpla2, Polg2, Popdc2, Ppif, Ppm1f, Ppp4r3a, Prkar2a, Prodh2, Psma5, Psma6, Ptpn7, Pxmp4, Rab5if,
Rai14, Rcl1, Retreg1, RGD1561181, RGD1565889, Rida, Rpl6, Rps15, Rps17, Rps3a, Rraga, Rrp7a, Rsl1d1, S100a9, Sar1b, Sars1, Scn4a, Sdhd, Sds, Sec11a, Sec22b, Sec23b, Sephs2, Serp1, Serpina10,
Serpina3m, Serpina3n, Serping1, Serpini2, Sert1, Shb, Shmt2, Slc38a2, Slpi, Smad5, Smim14, Spon2, Srd5a1, Srm, Stap2, Stat2, Stat3, SULT1C1, Sult2a1, Sumo3, Tacr1, Tcp1, Tfrc, Tgoln2, Thada,
Timm10, Tln2, Tmed2, Tmed7, Tmed9, Tmem256, Tmub1, Tnf, Tp53i13, Trnt1, Tsku, Uba2, Ube2b, Ube2g2, Ubl3, Ubr7, UGT1A6, Uso1, Usp18, Usp2, Usp5, Vamp4, Vps51, Yars1, Ypel3,
Zeb1, Zfand6

Down-regulated or lower (348):
Aadat, Abat, Abcb11, Abcc6, Abhd14b, Acaa1b, Acadm, Acadvl, Acat1, Acly, Acp2, Acsl1, Acss2, Acyp1, Adh1c, Adh4, Adi1, Adtrp, Agxt2, Akr1a1, Akr1d1, Akr7a3, Alad, Alb, Aldh3a2,
Aldh6a1, Amfr, Anapc5, Ang, Ankrd46, Apoa2, Apoc1, Apoe, Arhgef19, Asgr1, Atosa, Atp5f1a, Atp5f1c, Atp5f1d, Atp5mc2, Atp5pb, Avpr1a, Azgp1, Bcap31, Bcas2, Bckdhb, Bkgd, Bri3, Bsg, Btf3,
C13h1orf115, C4bpa, C9, Ca3, Calm3, Carhsp1, Cavin3, Ccdc126, Ccl6, Ccs, Cdc42, Cdh1, Cebpa, Ces1c, Ces1e, Cfi, Chtopl1, Cideb, Clpx, Clu, Cnppd1, Comt, Cops9, Cox18, Cp,
Cpb2, Cpt1a, Creg1, Crot, Crym, Csad, Ctdsp1, Cth, Ctsc, Cuta, Cxcl12, Cxxc5, Cyp2a2, Cyp2c11, Cyp2e1, Cyp2f4, Cyp3a18, Cyp4f6, Cyp51, Cyp8b1, Dcxr, Decr1, Degs1, Depp1, Dhrs3,
Dhtkd1, Dnpep, Dpys, Dram2, Dus1l, Ebpl, Eef2, Ehhadh, Ei24, Enpep, Ephx2, Erp29, Esd, Etfb, Ethe1, F10, Fabp7, Fads1, Fads2, Fahd1, Fam162a, Fasn, Fbp1, Fbxo9, Fcgrt,
Fkbp11, Fmo1, Ftcd, Furin, G0s2, G6pc1, Gamt, Gars1, Gbe1, Gc, Gchfr, Gck, Gckr, Gclm, Gjb1, Gnmt, Grhpr, Gstm1, Gsta3, Gstt3, Haao, Hadh, Hao2, Hhex, Hmgcs1, Hrg,
HSD3B, Hsd3b7, Id3, Insig2, Isca2, Ivd, Kank1, Kat2b, Kdelr2, Khk, Klkb1, Kynu, Lamp2, Lamtor2, Larp4b, Lcat, Ldhal1, Lgals8, Lhpp, Lipc, LOC120101643, LOC685548, Lsr, Macrod1, Mal2,
Map2k5, Mcee, Mgat4b, Mgmt, Mgst1, Mif, Mpc1, Mpst, Mrpl16, Mrpl41, Mrps16, Mrps24, Msmo1, Mtarc1, Mtarc2, Mxd4, Naxd, Naxe, Ndufb10, Ndufb11, Ndufb5, Ndufb8, Ndufs7, Nfe2l2, Nfib,
Nipsnap1, Nipsnap3a, Nit1, Nme2, Nme3, Nr1h3, Nr1h4, Nrep, Nsdhl, Nt5e, Nudt16, Nudt7, Nupr1, Oaf, Osbpl9, Osgin1, Otc, P4hb, Pacc1, Park7, Pdia3, Pemt, Pgam1, Pgk1, Pgrmc1,
Pgrmc2, Pigr, Pkdcc, Plbd2, Plekhb1, Plg, Pmvk, Pnrc1, Pnrc2, Polr2f, Pon1, Ppa1, Ppdpf, Ppp1r3c, Prdx1, Prdx2, Prdx4, Prelid1, Prkd3, Proc, Prph, Psma4, Psmb3, Psmb4, Psmb7,
Psmd4, Psme4, Psmg1, Ptgr1, Pxmp2, Pyroxd2, Qprt, Rack1, Rarres2, Rbp1, Rcbtb2, Retsat, RGD1565157, Rmnd5a, Rnase4, Rnf130, Rnf139, Rnf19a, Rnls, Rpl10, Rpl12, Rpl23, Rpl39, Rps10, Rps11,
Rps19, Rps20, Rpsa, Sccpdh, Scp2, Sdc2, Sdf2l1, Sdhb, Selenbp1, Selenop, Serpina3c, Serpind1, Sigmar1, Slc19a2, Slc22a1, Slc22a18, Slc22a7, Slc25a30, Slc27a2, Slc37a4, Slc39a4, Slc40a1, Snw1, Sod1, Sparc,
Spp2, Sptbn1, Ssna1, St3gal6, Stac3, Stbd1, Stmp1, Stradb, Sult1a1, Sult1e1, Swi5, Taldo1, Tbca, Tcea3, Tgm2, Thap3, Thnsl2, Tmbim6, Tmem150a, Tmem176a, Tmem205, Tmem218, Tns1, Tprg1l, Tpt1,
Tram1, Trap1, Tsc22d1, Tst, Tubb4b, Txnip, Ubl4a, Ubxn6, Ugdh, Ugp2, Ugt2b15, Upb1, Uqcrh, Use1, Vkorc1, Vps25, Vps29, Vtn, Wbp2, Wfdc2, Xylb, Zfp36l1
